Experiment: ZBTB7A KO MOUSE GSE41839 CREEDSID GENE 2380 DOWN
Species: Mus musculus (genes given as human orthologs)
Database: ChEA3 benchmark signatures
Content: genes that go down after a single transcription factor is knocked out, knocked down or overexpressed (GEO study)

Genes (246):
ABCA13, ABCC3, ABHD8, ADGRG3, ADGRL4, ADSS1, AFAP1L1, AFP, AKIP1, ALAS2, ALOX5, ANKRD63, ANXA3, APOBR, APOE, ARHGEF39, ARHGEF5, ARMCX1, ARRB2, AXL, B3GALNT1, BANK1, BLVRA, C1QA, C1QB,
C1QC, C3, CADM1, CADPS2, CAMP, CAMSAP3, CARD10, CBR3, CCDC112, CCN3, CCNB1IP1, CCND1, CCNO, CCP110, CD163, CD177, CD34, CD5L, CD68, CDC25B, CDCP1, CDKN1C, CDKN3, CFP, CHP2,
CKB, CLDN12, CLNK, CMBL, COL14A1, COL16A1, COL4A2, CRTAP, CSGALNACT1, CTSB, CYB561, DCAF12L1, DDX4, DIPK1B, DMXL2, DPY19L3, DRAM1, DUSP4, ECSCR, ENTPD4, EPHX1, EXOC3L1, EXPH5, FAM171B, FBP1,
FCER1G, FCGRT, FKBP9, FPR2, GCA, GCH1, GDA, GLIS3, GPR84, GPSM2, GSDME, GSTK1, GSTT1, GUCY1A1, H1-4, HCFC1R1, HK3, HLF, HMGA2, HMOX1, HP, HPGD, IFT140, IGF1, IGSF6,
IL18, IL5, IMMP2L, INKA1, IRF6, ITGAM, ITGB5, ITIH5, ITPRIPL2, JDP2, KCNJ10, KCTD17, LCN2, LGALS3, LGMN, LONRF3, LPL, LRG1, LTB4R, LTBP3, LTF, LY75, MACROD1, MAF, MAGEH1,
MAMDC2, MARVELD2, MCEMP1, MCTP1, MEGF8, MEIS1, MERTK, MINDY4, MLF1, MMP8, MMP9, MN1, MPZL1, MRC1, MSRA, NAGLU, NAPRT, NBEA, NCF4, NDNF, NEDD4, NEURL1B, NHSL2, NPL, NR2F6,
NUCB2, NUDT12, OCIAD2, OLFML2B, OLR1, ORM1, OSBPL1A, P3H3, PADI4, PDE2A, PDGFC, PDP1, PDZK1, PGLYRP1, PGLYRP2, PHLDB2, PKP4, PLBD1, PLD3, PLSCR4, PMP22, POGLUT3, PPARG, PPIP5K1, PPP1R26,
PRAM1, PRNP, PROM1, PRXL2B, PTGIR, PTGS1, PTPN3, RAB38, RASL11B, RASSF6, RBP1, RBPMS2, RHOU, RNASE4, RO60, S100A11, SCAPER, SDSL, SELENBP1, SELENOP, SELP, SEPTIN5, SHROOM4, SLC11A1, SLC12A2,
SLC15A2, SLC18B1, SLC36A4, SLC40A1, SLC48A1, SLC67A2, SLC6A15, SLC7A8, SLCO2B1, SLCO4C1, SMUG1, SMYD2, SNX24, SNX7, SPIC, SPNS2, SPSB4, STAB2, STARD8, SULT1A1, TBXAS1, TEX15, TGM2, TIMD4, TJP1,
TJP2, TLE6, TMBIM1, TMEM141, TMEM176B, TMEM26, TMEM98, TREML4, TRIM47, TRIQK, TRPC6, TSPAN4, TTC8, TUBA8, VCAM1, VDR, VEGFC, VSTM4, VWF, WWP1, ZMPSTE24
